Trim59 Gliomagenesis Tc45 Dephosphorylation GSE106557 1
Homo sapiens, Enrichr library RNAseq Automatic GEO Signatures Human

Study: GSE106557
Set type: genes differentially expressed between conditions of a GEO RNA-seq study

Up-regulated or higher (250):
RNF112, C16orf89, PRDM14, C11orf42, RAB43, CFAP45, AC010642.2, RP11-12J10.3, ADCY4, AURKC, RP11-1070B7.1, ADAMTS7P3, CTNNA2, ZNF559-ZNF177, H4C15, GGNBP1, RP3-486I3.4, JUNB, AC004985.12, SERINC4, RP11-216N14.5, RP11-287D1.3, PNLIPRP1, RP11-577H5.5, RP11-439M15.1,
UBE2S, EPS15P1, STPG2, ITGAM, IGHVII-30-43, RNF212, CTD-3214H19.4, GRM3, RP1-130H16.18, PLPP3, TMEM151B, KCNH6, RPS11P6, SPATA9, SRMS, LRRC37A5P, AXDND1, NPB, SLC26A5, LL0XNC01-116E7.5, UBE2L5, RP11-178L8.4, H2AB3, LPAR5, VNN3P,
PDCL3P4, IL13RA2, MAGEC3, MYO1H, TNR, AACSP1, AC006987.6, CLLU1, GUSBP3, HHLA2, IPCEF1, CAMK2A, GNGT1, TPRG1, RP11-81A22.5, RP11-192M23.1, GRM1, TAS1R3, CTD-2369P2.10, AC104057.1, ANKRD34C, SNTN, WFIKKN1, RP11-512M8.5, RP5-994D16.12,
ARX, CHGA, CTD-2547E10.6, IDH3G, PYY, AC010970.2, LEP, RP5-850E9.3, RP11-613M10.9, MUC20, CTB-54O9.9, NPIPB5, C17orf100, COL1A2, CTD-2319I12.10, H1-4, EPN3, CRYZP1, RP11-795F19.5, SFRP4, HSPD1P11, AC127070.1, ZNF837, GRIA4, RP11-69H7.2,
ZNF334, ITGAL, GALR2, RP11-536L3.4, CTD-2248H3.1, IL2RG, AC037459.4, ADRA1D, PRH1, HSPA1A, RP5-961K14.2, MEST, FGF10, LIPI, APOBEC2, MTCO1P1, COX4I1P2, GNMT, LMO1, SCNN1A, EIF4EP2, DAQB-331I12.15, THA1P, RP11-88I21.1, RPL23AP49,
MYO18B, RP11-677M14.6, CRB2, WFDC12, PRMT1P1, SLC16A11, ONECUT3, NDUFC2-KCTD14, RP11-958N24.2, AP002962.1, BAAT, AC005176.2, ASB18, AF111168.1, OXCT2, IFITM4P, RP11-210N13.1, TUBAP2, CCDC87, FAM3B, TMEM132B, MYLK3, RP11-585F1.6, DCAF8L1, ATP2C2,
RP4-613B23.5, ANKRD53, LAIR1, AC111200.2, SSC4D, VENTXP4, KRT86, CIMIP2B, RP11-1023L17.2, AC109631.1, PDZK1P1, LCN12, RP11-51F16.9, TAL2, RP11-504G3.4, OPRM1, KLF2, GTF2IRD1P1, AL365202.1, SLC35G6, CHRNG, CCDC152, GAGE2E, PIPSL, TSHR,
CDK5R2, SLC35F4, RP11-9J18.1, SLX1B, FREY1, CLEC3B, ITPRID1, PMEL, SLC49A3, SULT1C5P, C9orf43, RP3-395C13.1, RP11-196G11.1, PTPN20, SPEF1, CTB-60B18.22, VN1R2, MCF2, ANKS4B, MAGEA9B, BMS1P3, RP13-1032I1.10, RP11-216L13.17, BCL2L15, RP11-454F8.2,
ALDH1L1, CRB3, PIWIL4, GJA9, CCR4, AD000671.6, KDM6B, GPR17, FAM231D, RP5-1198O20.5, SLC7A5P1, COX5BP6, CD6, PEX11G, CNTNAP5, KCNG4, CPB2, TMEM265, CTD-2547L16.3, CR1L, CYP2F1, SMIM11B, KCNA4, KRT81, HUS1B,
RP11-96L14.7, CHGB, SAMD1, KCNK10, BCL2L14, VEGFD, CNOT6LP1, PRH1-PRR4, RINL, RP1-296G17.3, TRIM8, WNT16, AP000866.1, LAPTM5, GARIN2, RHEBP1, ANGPTL6, KRTCAP3, CORO7-PAM16, COL7A1, H2AX, RP11-20I23.1, NKG7, RP5-1000K24.2, MYLK4

Down-regulated or lower (250):
ABC14-864958H18.2 ABCA10 AC004057.1 AC005281.1 AC005943.2 AC006449.1 AC006449.2 AC006538.4 AC007192.4 AC010287.1 AC017081.1 AC017081.3 AC027682.1 AC068533.7 AC090498.1 AC104532.2 AC105052.1 AC129492.1 ACKR5 ACTG2 ADCY10 ADHFE1 AL022067.1 AL031664.1 AL354828.1
AL513122.1 ANKRD20A17P AP000295.9 AP000350.10 ARGFXP1 ARL11 ARL2-SNX15 ARL9 ASZ1 ATP1A4 BIVM-ERCC5 BLOC1S5-TXNDC5 CACNA1E CACNA2D4 CAPN9 CCDC144BP CCDC170 CDIPTOSP CEACAM22P CELF6 CELP CEP164P1 CES4A CFAP107 CH17-270A2.2
CHURC1-FNTB CLEC18B CLEC18C CMKLR2 CNDP1 CNR2 COMMD3-BMI1 CSNK2A3 CTC-360G5.8 CTD-2132N18.3 CTD-3105H18.16 CTD-3105H18.18 CYP4A22 CYP4F8 DDX25 DHFRP1 DLGAP1 DOCK2 DRC5 DSTNP1 EEF1A1P5 EEF1A1P6 EEF1A1P9 EIF2S2P4 EIF3CL
ENPP7P1 EPPIN EYS FAM153CP FAM197Y3 FAM90A1 FBXW10 FCRL3 FGF14 FKBP6 FMC1-LUC7L2 FOXD4L1 FRG1FP FSCN3 GAPDHP15 GGT4P GLIPR1L2 GLRA2 GNRHR GP6 GPR82 H2BC12L H3P6 H4C14 HNRNPA1L3
HNRNPA3P9 HOXA10-HOXA9 HSP90AB2P HSPA8P15 IL18 IMPG1 INO80B-WBP1 INTS4P2 IRAG1 KBTBD11-OT1 KCNE5 KCNS1 KIAA1328 KRT17P5 KRT17P7 LA16C-306E5.2 LAX1 LDHD LILRB4 LLNLF-173C4.1 LYZ MDS2 MEMO1P1 MICOS10-NBL1 MROH2A
MROH7-TTC4 MS4A4E MTCYBP18 MTND1P8 MTND2P28 MTND4P12 MTND5P11 MTRNR2L4 MTRNR2L6 MUC12 MUSTN1 NBEAP1 NEDD8-MDP1 NHLH1 NKAIN4 NPIPA2 NPM1P27 NPM1P39 NR2E3 PABPC1P11 PAICSP1 PDE6G PFDN4 PGAM1P5 PHKA1P1
PIGR PLGLB2 PPP1R36 PRDX3P2 PRELID1P1 RAB43P1 RAD51L3-RFFL RALYL RAMACL RCSD1 REXO1L1P RGPD2 RGPD6 RHOH RIMBP3C RNASE10 RNASEK-C17orf49 RNF103-CHMP3 RP11-1012A1.4 RP11-1035H13.3 RP11-113I24.1 RP11-124L9.1 RP11-1305N21.3 RP11-1319K7.1 RP11-134F2.8
RP11-153M7.3 RP11-157L3.11 RP11-159J3.1 RP11-195E2.2 RP11-20I23.3 RP11-235E17.2 RP11-235E17.5 RP11-266K4.1 RP11-2C24.9 RP11-2I17.1 RP11-321N4.5 RP11-361M10.3 RP11-371A22.1 RP11-385D13.1 RP11-446E24.4 RP11-468E2.2 RP11-490H24.5 RP11-507K12.1 RP11-529K1.3 RP11-550F7.1 RP11-562I5.2 RP11-583F2.1 RP11-583F2.6 RP11-638I8.1 RP11-641D5.1
RP11-690I21.1 RP11-691N7.6 RP11-749H20.3 RP11-75L1.2 RP11-77H9.1 RP11-834C11.12 RP11-849F2.7 RP11-977G19.10 RPL13AP25 RPL13AP5 RPL36A-HNRNPH2 RPL4P6 RPL6P27 RPL7P1 RPL7P9 RPS12P31 RPS2P45 RPS2P46 RPS2P7 RPSAP14 RSPH14 SAG SCT SIGLEC8 SLA2
SLC13A5 SLC22A14 SLC28A2 SLC9C1 SMG1P4 SMG1P6 SNX20 SRP54-AS1 STAR STMN4 SYNPO2L TBR1 TIPE2 TPO TRIM31 TRPV6 TTC16 TTC22 TTC6 UBE2F-SCLY VWA7 WFDC11 YWHAQP5 ZFP91-CNTF ZSCAN4
